# GTF2B KD HUMAN GSE50588 CREEDSID GENE 2798 UP

Organism: Homo sapiens
Source: ChEA3 benchmark signatures
Content: genes that go up after a single transcription factor is knocked out, knocked down or overexpressed (GEO study)

Genes (320):
A4GALT, ABCA3, ABCA6, ADAM19, ADGRG5, ADM, ADORA2B, AGPAT5, AK2, ALDH4A1, ALDOC, ANKRD22, ANKRD37, AP1B1, APOL3, APP, ARHGAP9, ARHGEF18, ARMC5, ARSA, ASB2, ASF1A, ATP5F1D, ATP6V0A1, B4GALT3,
BAG6, BAZ2B, BBX, BCKDK, BHLHE40, BICRA, BIRC2, BIRC3, BLOC1S4, BPHL, BRD9, BTN3A2, CABLES1, CACNA1S, CAMP, CASK, CAVIN2, CCDC106, CCL22, CCNI2, CCR6, CCR7, CD163L1, CD1C, CD1D,
CD69, CD83, CD86, CDH15, CDKN1A, CENPW, CEP350, CGN, CHD9, CHSY3, CIPC, CLPP, CMTM7, COL5A1, CSRNP1, CUL9, CXCL8, CXCL9, CXCR4, CYB561A3, DAPK3, DCP2, DDIT4, DDX60, DGAT2,
DHRS7B, DHX32, DHX40, DNM1L, DPH3, DPYSL2, DUSP3, E2F2, EDN1, EGR1, ENDOD1, ENPP2, EPM2AIP1, EPN1, EXOSC5, F12, FCRL2, FCRL4, FDPS, FFAR2, FHIP1B, FKBP15, FOS, FSCN1, FUT8,
GABARAPL2, GAK, GGACT, GLDC, GOLGA7, GPER1, GPKOW, GPR146, GPR18, GPR65, GSX2, GTF2H3, GTF3C1, GZMB, H1-2, H2BC12, H2BC5, H3C7, HACE1, HARBI1, HBP1, HECTD1, HERC6, HILPDA, HK2,
HLA-DMB, HS3ST1, HYCC2, IFI27, IFIT3, IFITM3, IL1B, IL23R, IL32, IL4I1, IL7R, INPP1, INPP5D, INSIG2, IPO13, IRX6, ISG20L2, KCNN3, KDM3A, KIAA0513, KIAA0586, KIF14, LDHA, LGALS8, LINC00339,
LINC01479, LMAN2, LONP1, LOXL3, LRRC41, LRRC61, LSR, LTA, MAPRE2, MDC1, MED16, MED9, MGAT1, MGAT3, MGAT5, MGRN1, MKNK2, MMS19, MOB3A, MREG, MSRB1, MT1E, MTMR1, MTMR2, MTTP,
MVD, MYL12A, MYLIP, NAPSB, NCF1C, NCKIPSD, NEFH, NEK6, NFKBID, NIM1K, NR4A2, OAS2, OAZ2, OTUD5, PAFAH2, PAQR4, PARP10, PARP16, PCGF2, PDE4B, PELO, PEX11A, PFKFB3, PFKFB4, PGK1,
PGRMC2, PHF20, PKM, PLAAT2, PLEKHH3, PLK4, PLOD1, PMEL, PNPLA8, POFUT4, POLE4, PPME1, PPP1R18, PRRC2B, PRSS45P, PTPRK, PVT1, PWP2, RAB23, RAB27A, RAB33A, RAB4B, RAB8B, RALGDS, RAPGEF1,
RARA, RASSF7, RAVER1, RBP5, REPIN1, RERE, RGS16, RGS2, RHBDF2, RHOH, RNASE6, RP2, RPL23, RPL37, RPS23, RSPO2, S100A13, SC5D, SCD, SCRN1, SEMA6A, SEPHS2, SERPINB1, SIPA1L3, SIT1,
SLC16A3, SLC25A26, SLC25A28, SLC2A1, SLC2A5, SLC30A3, SLC35E1, SLC39A10, SLC39A7, SLC41A3, SLC8A3, SLX4, SMARCA2, SNORA33, SNORD13, SNX22, SPINT2, SPRY1, ST3GAL3, STC2, STX18, SVBP, SYT11, SYVN1, TAPBP,
TCEANC2, TCN2, TENT5A, TGDS, TGFBR2, TIMM8B, TMEM119, TMEM200A, TMEM41A, TMEM45A, TNFSF13B, TNIP1, TNK2, TP63, TPGS2, TPMT, TRIML1, TRIP13, TSEN34, TTI1, UAP1, UBE2K, UNC119, USP15, VGLL4,
VLDLR, VNN2, VPREB3, VPS25, WARS1, XPO1, ZBTB46, ZFHX3, ZHX2, ZMIZ2, ZNF296, ZNF512B, ZNF654, ZNF672, ZNF676, ZNF689, ZNF789, ZNF827, ZSCAN18, ZZEF1
